Set: APD668
Species: Homo sapiens
Database: Enrichr library Proteomics Drug Atlas 2023
Set type: proteins whose abundance changes after treatment with a compound
Resource: https://www.nature.com/articles/s41587-022-01539-0

Up-regulated or higher (144):
- STC2 (stanniocalcin 2)
- PSAT1 (phosphoserine aminotransferase 1)
- NFE2L1 (NFE2 like bZIP transcription factor 1)
- PRR14L (proline rich 14 like)
- SLC6A8 (solute carrier family 6 member 8)
- RELCH (RAB11 binding and LisH domain, coiled-coil and HEAT repeat containing)
- AOC1 (amine oxidase copper containing 1)
- ABHD2 (abhydrolase domain containing 2, acylglycerol lipase)
- ZMAT5 (zinc finger matrin-type 5)
- ASNSD1 (asparagine synthetase domain containing 1)
- DAAM1 (dishevelled associated activator of morphogenesis 1)
- SLC5A3 (solute carrier family 5 member 3)
- ASNS (asparagine synthetase (glutamine-hydrolyzing))
- TFAP4 (transcription factor AP-4)
- NFYB (nuclear transcription factor Y subunit beta)
- RAD51B (RAD51 paralog B)
- CCSER2 (coiled-coil serine rich protein 2)
- PIP (prolactin induced protein)
- BPTF (bromodomain PHD finger transcription factor)
- TRABD (TraB domain containing)
- SLC7A1 (solute carrier family 7 member 1)
- SNRNP35 (small nuclear ribonucleoprotein U11/U12 subunit 35)
- SPICE1 (spindle and centriole associated protein 1)
- ADGRA3 (adhesion G protein-coupled receptor A3)
- MRPL35 (mitochondrial ribosomal protein L35)
- BLOC1S1 (biogenesis of lysosomal organelles complex 1 subunit 1)
- SPRTN (SprT-like N-terminal domain)
- CLOCK (clock circadian regulator)
- NKAP (NFKB activating protein)
- GPT2 (glutamic--pyruvic transaminase 2)
- LMO4 (LIM domain only 4)
- IFT54 (intraflagellar transport 54)
- HSPA12B (heat shock protein family A (Hsp70) member 12B)
- XYLB (xylulokinase)
- SEMA4D (semaphorin 4D)
- GPCPD1 (glycerophosphocholine phosphodiesterase 1)
- ZC3H10 (zinc finger CCCH-type containing 10)
- ENTPD6 (ectonucleoside triphosphate diphosphohydrolase 6)
- CDK18 (cyclin dependent kinase 18)
- UPP1 (uridine phosphorylase 1)
- EVI5L (ecotropic viral integration site 5 like)
- SEZ6L2 (seizure related 6 homolog like 2)
- SLC6A9 (solute carrier family 6 member 9)
- TTC39B (tetratricopeptide repeat domain 39B)
- RNF166 (ring finger protein 166)
- ANKRD44 (ankyrin repeat domain 44)
- SH2B2 (SH2B adaptor protein 2)
- ZNF777 (zinc finger protein 777)
- MAP1A (microtubule associated protein 1A)
- PCK2 (phosphoenolpyruvate carboxykinase 2, mitochondrial)
- E4F1 (E4F transcription factor 1)
- ZNF587B (zinc finger protein 587B)
- TSC22D4 (TSC22 domain family member 4)
- CYB5A (cytochrome b5 type A)
- SLC3A2 (solute carrier family 3 member 2)
- AMPD1 (adenosine monophosphate deaminase 1)
- PIK3C2B (phosphatidylinositol-4-phosphate 3-kinase catalytic subunit type 2 beta)
- KLHL5 (kelch like family member 5)
- HS3ST1 (heparan sulfate-glucosamine 3-sulfotransferase 1)
- EGR1 (early growth response 1)
- NBEAL1 (neurobeachin like 1)
- TULP4 (TUB like protein 4)
- ZNF460 (zinc finger protein 460)
- CYP51A1 (cytochrome P450 family 51 subfamily A member 1)
- PLIN2 (perilipin 2)
- ZNF724 (zinc finger protein 724)
- ELOF1 (elongation factor 1)
- SNTB1 (syntrophin beta 1)
- SYNE4 (spectrin repeat containing nuclear envelope family member 4)
- ZBED5 (zinc finger BED-type containing 5)
- KMT5A (lysine methyltransferase 5A)
- PYROXD1 (pyridine nucleotide-disulphide oxidoreductase domain 1)
- NIBAN1 (niban apoptosis regulator 1)
- SLC7A11 (solute carrier family 7 member 11)
- NR1D2 (nuclear receptor subfamily 1 group D member 2)
- TNKS2 (tankyrase 2)
- GPATCH4 (G-patch domain containing 4 (gene/pseudogene))
- PIAS3 (protein inhibitor of activated STAT 3)
- NGLY1 (N-glycanase 1)
- ICOSLG (inducible T cell costimulator ligand)
- TRIM14 (tripartite motif containing 14)
- FAU (FAU ubiquitin like and ribosomal protein S30 fusion)
- IKZF5 (IKAROS family zinc finger 5)
- IMMP2L (inner mitochondrial membrane peptidase subunit 2)
- RNFT2 (ring finger protein, transmembrane 2)
- SIRT3 (sirtuin 3)
- NEDD4 (NEDD4 E3 ubiquitin protein ligase)
- PLEKHM1 (pleckstrin homology and RUN domain containing M1)
- CSNK1A1L (casein kinase 1 alpha 1 like)
- PRG4 (proteoglycan 4)
- TIGD5 (tigger transposable element derived 5)
- MEX3A (mex-3 RNA binding family member A)
- TIPE1 (TNF alpha induced protein 8 like 1)
- ACY1 (aminoacylase 1)
- DIP2C (DIP2 acetate--CoA ligase C (putative))
- OTUD5 (OTU deubiquitinase 5)
- TUBE1 (tubulin epsilon 1)
- CCDC85B (coiled-coil domain containing 85B)
- R3HDM2 (R3H domain containing 2)
- QTGAL (queuosine-tRNA galactosyltransferase)
- ZNF646 (zinc finger protein 646)
- ZNF771 (zinc finger protein 771)
- ZNF776 (zinc finger protein 776)
- EEF2KMT (eukaryotic elongation factor 2 lysine methyltransferase)
- CCPG1 (cell cycle progression 1)
- TNKS (tankyrase)
- R3HDM4 (R3H domain containing 4)
- CASC3 (CASC3 exon junction complex subunit)
- ANTKMT (adenine nucleotide translocase lysine methyltransferase)
- DENND4A (DENN domain containing 4A)
- CCDC71L (coiled-coil domain containing 71 like)
- MRPL34 (mitochondrial ribosomal protein L34)
- RNF146 (ring finger protein 146)
- ZNF775 (zinc finger protein 775)
- TIGD2 (tigger transposable element derived 2)
- EREG (epiregulin)
- CD55 (CD55 molecule (Cromer blood group))
- ATMIN (ATM interactor)
- TFCP2L1 (transcription factor CP2 like 1)
- PLEKHG4 (pleckstrin homology and RhoGEF domain containing G4)
- MYH15 (myosin heavy chain 15)
- GLT8D1 (glycosyltransferase 8 domain containing 1)
- TBCK (TBC1 domain containing kinase)
- MBTPS1 (membrane bound transcription factor peptidase, site 1)
- GOLGA4 (golgin A4)
- FCHSD1 (FCH and double SH3 domains 1)
- BLZF1 (basic leucine zipper nuclear factor 1)
- NRP1 (neuropilin 1)
- SLC1A4 (solute carrier family 1 member 4)
- UVRAG (UV radiation resistance associated)
- B3GALNT1 (beta-1,3-N-acetylgalactosaminyltransferase 1 (Globoside blood group))
- DESI1 (desumoylating isopeptidase 1)
- ADARB1 (adenosine deaminase RNA specific B1)
- CEP290 (centrosomal protein 290)
- GTPBP2 (GTP binding protein 2)
- FCHSD2 (FCH and double SH3 domains 2)
- UQCRFS1 (ubiquinol-cytochrome c reductase, Rieske iron-sulfur polypeptide 1)
- KBTBD8 (kelch repeat and BTB domain containing 8)
- CDPF1 (cysteine rich DPF motif domain containing 1)
- MKNK2 (MAPK interacting serine/threonine kinase 2)
- KMT2B (lysine methyltransferase 2B)
- HMGN4 (high mobility group nucleosomal binding domain 4)
- FBXO31 (F-box protein 31)
- ZNF749 (zinc finger protein 749)

Down-regulated or lower (146):
MAFK, FAM135A, TCP11L2, ALKBH6, DHFR, PAFAH1B2, DHRSX, SP110, CSTF2, PTPRB, METTL22, FAM89A, SCD5, ABRACL, TNNC2, PCBD2, DGCR2, PDE5A, TRAF4, TK1, VSIR, LYSMD2, ACBD5, RAC3, ARRB1,
PPP2R2D, SYTL4, CPLANE1, NOL3, ALS2CL, PCMTD2, CDCA3, CDC37, MKRN3, EEPD1, ZNF654, CYTH1, HDAC5, STK17B, NARF, KDM3A, TM7SF3, CRYM, IGFN1, GRB7, FAR1, ATF6, CLN8, ESPN, EPB41L1,
JCAD, LRRC49, ALDH3B1, LMCD1, RETSAT, TMEM59, AGPAT4, AGAP2, DES, MYC, DGAT1, MFF, ABHD4, CDC34, SLC2A1, MAFF, RCOR2, LARGE2, CCND3, ARAP2, LMBRD1, TGDS, COL13A1, FKBP1A, KDM5B,
CCDC82, TEAD2, ANO8, COL17A1, SBSN, ZBED1, APOBEC3B, TTYH3, PLEKHH3, PDK2, CACHD1, HOXB4, BBS1, B4GALT5, F2R, SGSH, VIM, PARD6G, SEPTIN5, TFPI, TMEM129, CYP1A1, AEN, PPP2R3A, PSEN2,
DCLRE1A, ZNF28, BDH2, DHRS3, NMRAL1, AIF1L, ELF3, PPTC7, FBXO17, MARCKS, RASSF7, TSC22D2, B3GNT3, AP3M2, BORCS6, RTN2, KDM4B, ANGPTL4, CDK2AP1, SLC39A7, TMEM184A, RETREG3, XBP1, ZNF580, MCTP2,
SCYL3, CUTA, CYP24A1, STAB1, YAP1, RNASET2, NOVA1, BCL9L, HOXB7, EXPH5, PXYLP1, RAB24, CASTOR2, FBXO46, APOBEC3G, PSIP1, FEM1A, PRKAB2, SEC14L1, OTUB2, TIMP2
